Organism: Homo sapiens
Source: Harmonizome dataset Tahoe Therapeutics Tahoe 100M Perturbation Atlas
Set type: drug perturbation
Association: gene-drug perturbation associations by differential expression of gene following drug perturbation
Measurement: gene expression by RNA-seq

Increased expression (100):
NDRG1, SPARC, MT2A, HSP90B1, VIM, TMSB10, GAPDH, HSPA5, FTL, PABPC1, SERPINE1, RPS8, CADM1, RPS6, CALR, B2M, RPL35A, P4HB, PTMA, S100A9, HSP90AA1, LDHA, RPS19, VEGFA, COL1A2,
CYB5R3, HLA-A, RPS12, HILPDA, FTH1, RPL11, MTDH, LGALS1, PFN1, PDIA6, RPS3, COL6A1, ENO1, RPL12, RPL37A, RPL5, SLC39A14, ERO1A, RACK1, RPS14, RPL23, P4HA1, MT1X, RPLP2, TIMP1,
RPL18, RPL28, MARCKS, PKM, RPL7, HERPUD1, IFI6, DSTN, ADM, EEF2, RPL36, RPLP1, BNIP3L, UBC, RPL19, TGFBI, TOP2A, RPL8, EIF1, LOX, NAP1L1, TPM2, SOD2, SEC61G, TRAM1,
ATF4, RPLP0, NUCB2, GOLGA4, HYOU1, RPS13, TMEM158, RPL34, RPL9, UQCRB, GARS1, SH3BGRL3, TTC3, SEC61A1, TPT1, RPL30, PCBP2, WSB1, UGCG, RPS11, TFG, RIOK3, LIMS1, KHDRBS3, YBX1

Decreased expression (100):
- FN1 (fibronectin 1)
- EXT1 (exostosin glycosyltransferase 1)
- PSD3 (pleckstrin and Sec7 domain containing 3)
- IGFBP3 (insulin like growth factor binding protein 3)
- CDH13 (cadherin 13)
- HMGA2 (high mobility group AT-hook 2)
- PLOD2 (procollagen-lysine,2-oxoglutarate 5-dioxygenase 2)
- COL6A3 (collagen type VI alpha 3 chain)
- GLIS3 (GLIS family zinc finger 3)
- ATP13A3 (ATPase 13A3)
- DPYD (dihydropyrimidine dehydrogenase)
- TRIO (trio Rho guanine nucleotide exchange factor)
- NKAIN3 (sodium/potassium transporting ATPase interacting 3)
- FBN1 (fibrillin 1)
- COL5A1 (collagen type V alpha 1 chain)
- ITGA2 (integrin subunit alpha 2)
- ASPH (aspartate beta-hydroxylase)
- PRELID2 (PRELI domain containing 2)
- DCBLD2 (discoidin, CUB and LCCL domain containing 2)
- NAV1 (neuron navigator 1)
- KLF7 (KLF transcription factor 7)
- TRPS1 (transcriptional repressor GATA binding 1)
- SEMA5A (semaphorin 5A)
- ADAMTS6 (ADAM metallopeptidase with thrombospondin type 1 motif 6)
- LTBP1 (latent transforming growth factor beta binding protein 1)
- DST (dystonin)
- MICAL2 (microtubule associated monooxygenase, calponin and LIM domain containing 2)
- ZBTB20 (zinc finger and BTB domain containing 20)
- RUNX1 (RUNX family transcription factor 1)
- AHNAK (AHNAK nucleoprotein)
- GRB10 (growth factor receptor bound protein 10)
- COL1A1 (collagen type I alpha 1 chain)
- DOCK5 (dedicator of cytokinesis 5)
- MTSS1 (MTSS I-BAR domain containing 1)
- LOXL2 (lysyl oxidase like 2)
- LPP (LIM domain containing preferred translocation partner in lipoma)
- CD44 (CD44 molecule (IN blood group))
- VCAN (versican)
- PAPPA (pappalysin 1)
- PDE4D (phosphodiesterase 4D)
- WWTR1 (WW domain containing transcription regulator 1)
- SBF2 (SET binding factor 2)
- ZFPM2 (zinc finger protein, FOG family member 2)
- BNC2 (basonuclin zinc finger protein 2)
- VCL (vinculin)
- PDLIM5 (PDZ and LIM domain 5)
- SLC5A3 (solute carrier family 5 member 3)
- GBE1 (1,4-alpha-glucan branching enzyme 1)
- OSMR (oncostatin M receptor)
- PDE10A (phosphodiesterase 10A)
- PDE3A (phosphodiesterase 3A)
- ZEB2 (zinc finger E-box binding homeobox 2)
- CALD1 (caldesmon 1)
- MAML2 (mastermind like transcriptional coactivator 2)
- ANTXR2 (ANTXR cell adhesion molecule 2)
- TFPI (tissue factor pathway inhibitor)
- DPYSL3 (dihydropyrimidinase like 3)
- ADAM12 (ADAM metallopeptidase domain 12)
- SMAD3 (SMAD family member 3)
- TPM4 (tropomyosin 4)
- ATXN1 (ataxin 1)
- VPS13B (vacuolar protein sorting 13 homolog B)
- PTPRG (protein tyrosine phosphatase receptor type G)
- F3 (coagulation factor III, tissue factor)
- IL6ST (interleukin 6 cytokine family signal transducer)
- NRP1 (neuropilin 1)
- CNTN5 (contactin 5)
- NREP (neuronal regeneration related protein)
- APP (amyloid beta precursor protein)
- SLC24A3 (solute carrier family 24 member 3)
- CLMP (CXADR like cell adhesion molecule)
- TIMP3 (TIMP metallopeptidase inhibitor 3)
- SIPA1L3 (signal induced proliferation associated 1 like 3)
- ITGB1 (integrin subunit beta 1)
- PALLD (palladin, cytoskeletal associated protein)
- PTK2 (protein tyrosine kinase 2)
- TENM3 (teneurin transmembrane protein 3)
- FAT1 (FAT atypical cadherin 1)
- FRMD4A (FERM domain containing 4A)
- PALM2AKAP2 (PALM2 and AKAP2 fusion)
- AGAP1 (ArfGAP with GTPase domain, ankyrin repeat and PH domain 1)
- ELL2 (elongation factor for RNA polymerase II 2)
- ATXN10 (ataxin 10)
- HAS2 (hyaluronan synthase 2)
- SGIP1 (SH3GL interacting endocytic adaptor 1)
- FBXL13 (F-box and leucine rich repeat protein 13)
- VEGFC (vascular endothelial growth factor C)
- ERRFI1 (ERBB receptor feedback inhibitor 1)
- SMYD3 (SET and MYND domain containing 3)
- STAT1 (signal transducer and activator of transcription 1)
- EIF4G3 (eukaryotic translation initiation factor 4 gamma 3)
- PTPN12 (protein tyrosine phosphatase non-receptor type 12)
- HMCN1 (hemicentin 1)
- MAGI2 (membrane associated guanylate kinase, WW and PDZ domain containing 2)
- NFKBIZ (NFKB inhibitor zeta)
- KIRREL3 (kirre like nephrin family adhesion molecule 3)
- STC1 (stanniocalcin 1)
- SUPT3H (SPT3 homolog, SAGA and STAGA complex component)
- KDM7A (lysine demethylase 7A)
- ADAM19 (ADAM metallopeptidase domain 19)

Gene list: Almonertinib (hydrochloride)_HS-578T
Almonertinib (hydrochloride) perturbation in HS-578T cell line (Tahoe Therapeutics)
